Organism: Rattus norvegicus
Source: Enrichr library Drug Perturbations from GEO
Set type: genes differentially expressed after treatment with a drug or compound
Resource: http://www.ncbi.nlm.nih.gov/geo/

Up-regulated or higher (299):
Rps11, Mbd3, Macf1, Rps27a, Snu13, Shbg, Rin2, Wfdc10a, Rnf130, Serbp1, Hbb-b1, Mcl1, Srsf2, Gdi2, Ptgr1, Tax1bp1, Srp14, Cdo1, Hdgf, Ddx3x, Atp5mc3, Sod1, Amd1, Nckap1, Sart1,
Chchd4l1, Matr3, U2af1, Ptpn13, Fos, Ndfip1, Atp6v1e1, Ctsl, Atp5f1b, Itm2b, Skil, Atp6v0c, Bsg, Btg3, Grb14, Txnip, Cited1, Wdr1, Rps24, Cox7c, Cycs, Ubb, Bud31, Foxn2, Btg2,
Pgam1, Il1a, mt-Cytb, Cmpk1, Eif4a1, Ptbp1, Twf1, Pacc1, LOC100360491, Cd164, Mmd2, Ptpn21, Zfp36, Srsf5, Hnrnpl, Egr1, Magec2, Mef2c, Rbm3, Rpl10a, Abcf2, Cd151, Ier3, Ptma, Ctdsp2,
Rpl15, Ripk2, Vim, Stom, Aldh1a1, Rnps1, Tubb4b, Efhd2, Ddx39b, Morf4l2, Hat1, Pdia6, Ccn2, Anapc5, Maged1, Gpr37, Atp5mk, Psma3, Chchd10, Rhob, mt-Co1, Mgp, Rpl5, Sat1, Slc30a4,
Myl9, Rpl22, Nucb2, Rps29, Dstn, Zwint, Oaz1, Hmgn1, Fth1, Serinc5, Cebpz, Prdx1, Actb, LOC100912981, Tmsb4x, Pkm, Psma2, Slc3a2, Hnrnpab, Tex101, Rab20, Bok, Map3k1, Eef1a1l2, Cox7b2,
Sema3c, Rps2-ps42, mt-Co2, Mgst3, Hnrnph1, Dpysl2, Epb41l2, Rtraf, Sdc4, Hnrnpk, Atf4, Tsx, Mat2b, Cct3, Marcksl1, Cnbp, Fkbp3, Vdac3, Psmd4, Wt1, Arpc5, Tpst1, Clu, Bcl10, Tchp,
Aqp8, Rack1, Hnrnpc, Psmb2, Rpl41, Tnfrsf12a, Blmh, Tuba1c, Tacc1, Psma6, Mrfap1, Kctd14, Ywhaz, Coprs, Ldhb, Sin3b, Zyx, Rps8, Hbbl1, Ybx1, Raf1, Rplp1, Myl12a, Prnp, Rpl26,
Jun, Rps17, Aard, Slc25a4, Nr1d2, Ctnnal1, Ywhab, Puf60, Scd, Rpl19, Rpl18, Ube2j2, Zfp330, Mgst1, Rps6, Tex19.2, Rpl39l1, Hspa8, Arf4, Prr13, Eno1, Uso1, Acsl4, Cxcl1, H2az2,
Oxct1, LOC100363838, Prdx6, Nfkbia, Tmsb10, Ppp1r15a, Lypd10, F11r, Trim35, Rplp0, Rpl10, Pabpc4, Ftl1, Itgb1, Abracl, Laptm4b, Ugp2, Ccn1, Cks2, Mpzl2, Ube2s, Defb24, Lsr, Uba2, Cltc,
Rpl23, Vamp3, Cd59b, Hmgn2, Degs1, Cmas, Timp3, Dhx15, Capzb, Ndufa1, Serinc1, Atp5pb, Anp32b, Aldoa, Tgif1, Eif1, HBA1, Tecr, Ift20, Fus, Cst8, Atp5f1e, Ndufa5, Pole4, Cldn11,
Rpl6, Rps23, Atp5pd, Pja1, Thrap3, Rps27, Akap12, Cracd, Gatm, Npc2, Rps19, Rpl35, Odf2, Ccnl1, Errfi1, Rpsa, Saraf, Cul1, Ifrd1, Hsp90ab1, Jund, Akr1c19, Dusp1, Polr3d, Zfand6,
Myl6, Rpl17, Clstn1, Atp1b1, Rpl4, Pdia4, Bloc1s4, Zfp622, Dusp5, Tcp1, Rpl38, Gramd2b, Hibadh, Mapre1, Uba6, Vcl, Vapa, Ywhah, C1h11orf58, Ints4, Rpl34, Tmem59, Gstt3, Sh3bp5

Down-regulated or lower (301):
Actr10, Adam32, Adam3, Alas1, Alkbh3, Arpc3, Art3, Ass1, Atp5f1c, Atxn2l, Aurka, Aurkaip1, B3galnt1, Baz1a, Bcap29, Bcl2l12, Bola3, Bscl2, Btf3, Btg1, Cage1, Calm1, Calm2, Calr, Catspert,
Catsperz, Cbx7, Ccdc136, Ccdc74a, Ccnd2, Ccnk, Cdkn3, Cenpn, Cetn1, Cetn4, Cfap144, Cfap184, Cfap97, Chrne, Chst1, Churc1, Cimip4, Cklf, Cog6, Col1a1, Col1a2, Col3a1, Copb2, Cops6, Coq10b,
Cox7a2, Cpt2, Crbn, Crisp2, Cyct, Cyld, Cyp11a1, Cyp17a1, Cyp26b1, Ddx5, Dedd, Desi2, Dhcr7, Dnajb6, Dnajc15, Dtd1, Dusp15, Dync1li2, Dynlrb2, Dynlt1, Dyrk3, Eef1b2, Eif2s1, Eif3f, Eif3l,
Eif4g3, Elavl1, Elob, Elof1, Fabp9, Fads1, Fam229b, Fam50b, Fbp1, Fbxo36, Fbxw5, Fyco1, Fyttd1, Gabarap, Ggact, Git1, Gkap1, Glrx3, Gramd1c, Gsta1, Gstm5, Gsto2, Gtf2a2, Hadhb, Hagh,
Hao2, Hcfc2, Hmgb2, Hsd3b1, Hspa2, Hspa5, Hspb9, Hspe1, Ift74, Igfbp7, Insl3, Insl6, Iqub, Iws1, Jpt1, Kars1, Kcmf1, Kctd16, Kif18b, Klhl7, Lancl1, Ldhal6b, Ldhc, LOC102551114, Bbip1,
Ube3al1, LOC287274, Micos13, LOC363306, C8h3orf62, LOC501091, LOC501476, Rpl37a-ps12, Rbbp4, C5h8orf88, Cimip1, Lrrc46, Lrrc56, Lrrc58, Lta4h, Luc7l2, Lztfl1, Map1lc3a, Marchf11, Mdm4, Mea1, Med26, Meig1, Coxfa4l3, C1h6orf118,
Mlf1, Mllt10, Mns1, Morf4l1, Morn5, Mrgbp, Mrps33, Msl3l2, mt-Nd1, mt-Nd3, Mtch1, Mtmr6, Mtx2, Pwwp3a, N4bp2l2, Nbn, Ndufa12, Ndufb4, Ndufb9, Nme7, Nop10, Npm1, Nup88, Nxt1, Ociad1,
Orc4, Pacrg, Park7, Pcgf5, Pcgf6, Pdcd2l, Pdcd5, Pex13, Pfdn5, Pfn1, Pgbd5, Pgp, Pgpep1, Phospho2, Pigp, Pkib, Plaat1, Plaat5, Polr2k, Ppia, Ppp1cc, Ppp1r42, Psenen, Psmc3, Ptn,
Pttg1, R3hdm1, Ran, Rangrf, Rb1cc1, Rbm44, Rchy1, Recql, Resp18, Rfc4, Rfx2, C5h1orf174, Tmbim7, Arhgap20l1, Cabcoco1, C4h2orf42, C9h2orf69, Erhl1, Cfap161, C8h11orf65, C10h5orf47, Jkampl, C8h11orf71, Riiad1, Rnpep,
Ropn1l, Rpl21, Rpl22l1, Rpl24, Rpl36al1, Rps15, Rps15a, Rps18, Rps21, Rhoal1, Sap130, Scarb1, Sccpdh, Sdcbp, Selenop, Selenow, Sem1, Sephs2, Serf1, Serf2, Serinc3, Slc7a5, Snrpel1, Snrpg, Snx1,
Spata1, Spata33, Spata6, Spcs1, Spmap2, Ssx2ip, Stag3, Star, Stt3b, Sumo2, Supt20h, Svip, Svs5, Swi5, Sycp3, Tbc1d15, Tbpl1, Tcfl5, Tekt2, Tekt3, Tekt4, Tent5c, Timm8b, Tmbim4, Tmem97,
Tomm70, Tpi1, Tpt1, Trim14, Tsc22d2, Ttc23, Tusc3, Txnrd3, Ubc, Ube2d2b, Uchl3, Uqcr10, Uqcrc1, Uqcrq, Usp1, Usp2, Washc3, Wbp11, Ybx2, Yipf5, Ywhaq, Zfp367, Zfp386, Zfp646, Zfp955a,
Znhit1

Gene list: Mehp 20393 rat GSE4514 sample 3579
Study: GSE4514
